Organism: Mus musculus
Source: Enrichr library HDSigDB Mouse 2021
Set type: gene signatures collected for Huntington's disease research
Resource: https://www.hdinhd.org/

Genes (146):
Abcc3 Abhd12 Abi3 Acp2 Acvr1 Adamts1 Adamts16 Adap2 Adora3 Adrb1 Agmo Ak1 Ang6 Apbb2 Arhgap22 Atf3 Atp8a2 B4galt4 Bco2 Bhlhe41 Blnk C3ar1 Cadm1 Ccl2 Ccl4
Ccr5 Cd14 Cd86 Ckb Clstn1 Cmklr1 Crybb1 Csf1r Ctsd Ctsf Cttnbp2nl Cx3cr1 Cxxc5 Cysltr1 Dagla Dnajb4 Dst Ebf3 Egr1 Entpd1 Epb41l2 Extl3 F11r Fgd2 Fos
Frmd4a Fscn1 Gas6 Gbgt1 Gnaq Golm1 Gpr34 Gtf2h2 H2ac4 Havcr2 Hexb Hpgds Hps4 Hspa1a Icam1 Il10ra Il1a Jun Kcnd1 Kcnk13 Kctd12 Lacc1 Lag3 Lair1 Large1
Ldlrad4 Lgmn Liph Lrp12 Lrrc3 Ltc4s Ly96 Mafb Mlph Nav2 Nrip1 Nuak1 Olfml3 Ophn1 P2rx7 P2ry12 P2ry13 P2ry6 P3h2 P4ha1 Pacc1 Pald1 Pde3b Pdgfb Pla2g15
Plxdc2 Plxna4 Pmepa1 Pon3 Ppfia4 Ppm1l Ppp1r15a Ppp1r9a Pros1 Ptprm Rab3il1 Rapgef5 Rasgrp3 Rgs1 Rhob Rilpl1 Scamp5 Scoc Serpine2 Sgce Slc24a3 Slc2a5 Slc46a1 Slco2b1 Snx24
Sparc Spint1 St3gal6 Stab1 Tgfbr1 Tgfbr2 Tjp1 Tlr4 Tlr6 Tlr7 Tmc7 Tmem119 Tmem86a Tnfrsf11a Tnfrsf17 Tppp Trem2 Ttc28 Tubgcp5 Upk1b Usp2

Gene set: Genes Enriched In Microglia Vs Astrocytes, Oligodendrocytes Or Neurons PMID24316888
Study: PMID:24316888
